Organism: Homo sapiens
Source: Enrichr library LINCS L1000 Chem Pert
Set type: genes differentially expressed after treatment with a drug or compound
Resource: https://clue.io/

Up-regulated or higher (65):
TGFBR2, PPP1R14B, HSPA13, RPL18, PHGDH, ARHGAP22, CILP, GABRG2, EIF4EBP1, H4C4, C6orf62, PTPRC, NPHP4, PDIA6, ATP5F1D, NR1H2, IL1B, PTK2B, ABCA5, CALU, SOX11, XBP1, TERF2IP, ALOX12B, AP2B1,
HADHA, PAFAH1B3, FOLH1, EDA2R, AKR1C3, IGFBP2, KCNK7, BTD, AQP1, MELK, HSPH1, EED, ALOX12, ALDH18A1, CHRNA4, ABCE1, ANKRD2, CASP10, ADAMTS7, ATP6V0B, NTRK2, KCND3, LHCGR, SACK1E, COIL,
UBE2A, ANKRD12, IQGAP1, TRAM2, DCAF11, ABCA6, DDIT4, ATP2A3, PKIG, ARHGAP19, SYK, BFSP2, CERS4, IMPG1, MYO1F

Down-regulated or lower (30):
ANKRD36BP2, ARL6IP1, BAD, BEND5, BTN3A1, CALD1, CCDC30, CDK10, CRELD1, DAXX, DLGAP1, ECEL1, GPATCH3, GPR25, ITGB5, LMX1B, MLEC, NPR1, OXCT1, RGS10, SHTN1, SMNDC1, URI1, ZNF783, ZNF787,
ZNF79, ZNF839, ZNHIT2, ZNHIT3, ZNHIT6

Set: CPC020 VCAP 24H-floxuridine-10.0
